Organism: Homo sapiens
Source: Enrichr library Proteomics Drug Atlas 2023
Set type: proteins whose abundance changes after treatment with a compound
Resource: https://www.nature.com/articles/s41587-022-01539-0

Up-regulated or higher (145):
PSAT1, SH3KBP1, ATP2C2, CDKN1A, MAP1B, SLFN5, PDCD4, CEBPB, ATF3, SERPINE1, NT5E, F5, REEP4, DAP, ARG2, SH2D5, UNC5B, RIOK3, MT1E, NIBAN1, VTN, COL14A1, PRSS8, HSPA5, PRG4,
BLVRB, APOBEC3F, PLEKHA2, SERPINB8, CUL7, PHGDH, KIAA1191, CHAC1, MT2A, SLC7A5, PYGB, AKNA, HOXB9, SEC11C, PCK2, NR3C1, FAM110C, GALNT4, ASNS, SLC16A6, ADIPOR1, UPP1, ABHD5, FLYWCH1, GTPBP2,
SEMA3B, ABHD3, ATF6B, MBTPS1, PSEN2, FBXW4, CYTH2, RETSAT, LTN1, IFRD1, TRIM16, HSPA13, CD55, CPN1, SLC67A1, CHPF, MEGF8, TMEM135, DNASE2, PRELID3B, RBKS, MKNK2, SLC7A11, TRIB3, MCL1,
LRATD2, ARHGEF2, SREBF1, ERN1, TACC2, ENTPD6, CLGN, CDC42EP1, PLAU, CCPG1, AREG, LAMC2, PCDH1, SESN2, ESRP1, WDR13, HMOX1, HYOU1, TMEM208, TOP1MT, KDM4A, IL13RA1, TTC39A, UPRT, FICD,
ULBP1, CREB3L2, TMEM179B, SDSL, YPEL5, AGPAT4, ACSS2, STC2, PRNP, PSPH, RBCK1, SYTL1, GPT2, ERAP1, ZFHX3, ULK1, SLC43A2, PLIN2, TNFRSF6B, BRD3, MOCOS, BTBD3, ALDH2, GDF15, FUT1,
WIPI1, STYK1, B4GALT4, MT1X, TMEM41B, SERINC3, SMPDL3B, POLR2M, TOX2, KLF4, PBXIP1, PHLDA1, SLC20A1, IRF6, IBTK, R3HDM4, SLC1A4, NRP1, TAPT1, CD63

Down-regulated or lower (149):
TOP2A, LGALSL, TSC22D2, RAD51AP1, MTG2, MARCHF7, RACGAP1, FDFT1, CDCA7, ACOX1, CDCA2, CCNB1, FAM171A1, ALG3, CHST7, NR2F2, KIF20B, KIF23, GAS2L3, CKS2, RRM2, AEBP2, PLK1, STARD4, KIF22,
MIIP, MYORG, BUB1, PTTG1, NES, ANLN, DTL, TACC3, TTC19, PKMYT1, BOD1, ISCA2, GINS4, PHLPP1, MASTL, COBL, GTSE1, TOR1AIP2, CEP55, CDC6, KPNA2, HSCB, TTK, ZWINT, DLGAP5,
COA7, CSRNP2, AGTPBP1, GABARAPL1, AURKA, TYMS, CCNB2, SLC1A3, INCENP, ARHGEF39, CDC123, SP4, GPR161, CDKN3, CRCP, ASPM, PRAME, SLC25A39, PPM1L, KNSTRN, CRABP2, DNA2, ARID5B, ESPN, CCNF,
BIRC5, ZRANB1, SOX4, USP37, TRIB1, CDC25B, HHEX, PPTC7, PSRC1, SPAG5, LYSMD2, TYRO3, UBE2L6, TK1, CENPM, MIS18BP1, UBE2C, CDCA8, TP73, CLSPN, AXIN2, MSMO1, RAD54B, E2F2, FAM89A,
SACK1D, NDUFAF3, EXO1, SIKE1, ANTKMT, VWA1, COQ7, TPM2, UBE2T, KITLG, CBX2, HOXB7, LRRC58, FAM177A1, DESI2, TNFRSF21, SHQ1, SAYSD1, ANKRD39, BUB1B, VIM, SUV39H1, GREB1L, MTFR2, FBXO5,
ASB6, NCBP2AS2, CTNNAL1, TPX2, GRAMD1A, PRC1, SKP2, CDCA3, KIF20A, KCTD2, PCLAF, SHCBP1, PLSCR1, RAD51, TET2, MRFAP1, KLHL21, CDC20, SLC6A6, ENDOG, UBE2S, PHLPP2, GEMIN7, CCNA2

Gene list: PD 176252
